Antigenic Kpc Model Bulk Pancreas GSE131602 1
Mus musculus, Enrichr library RNAseq Automatic GEO Signatures Mouse

Study: GSE131602
Set type: genes differentially expressed between conditions of a GEO RNA-seq study

Up-regulated or higher (250):
3425401B19Rik, Adrb1, Afg3l1, Agtpbp1, Akap19, Akt1, Aldh18a1, Aldh1l2, Aldh7a1, Alg5, Aqp8, Arfgef3, Arhgap26, Arsb, Asb16, Atp13a1, Atp2c2, B4galt4, BB114814, Bckdk, Bmp7, Bmpr1b, Bptf, Brsk2, C1rl,
Cbfa2t3, Ccdc85c, Cdcp3, Cdk5rap3, Celsr2, Chid1, Chst2, Cldn8, Clptm1l, Cog6, Cope, Copz2, Cxxc1, Dagla, Dbt, Dennd11, Derl3, Dhx34, Dlx6, Dnajb11, Dnajc3, Dusp26, Edaradd, Edem1, Edem2,
Eef1akmt3, Efr3b, Egf, Eif4ebp2, Eif5b, Entpd4b, Entpd7, Entrep1, Epb41l4b, Erlec1, Extl1, Extl3, Fads1, Fam149a, Fam174b, Fat3, Fbxl16, Fdx1, Fgl2, Ficd, Fkbp11, Fkbp2, Fndc3a, Foxp2, Gabra4,
Gata4, Gatm, Gdf7, Gdpd5, Gfra1, Gfus, Gga2, Ggta1, Gid4, Gjb2, Gm10109, Gm10240, Gm12918, Gm13370, Gnat2, Gper1, Gspt1, Habp2, Hamp2, Hars1, Hdlbp, Hgfac, Hid1, Dap, Ide,
Ifrd1, Ifrd2, Igfals, Igsf11, Impdh1, Insig1, Kcnab3, Kcnd3, Kcnq5, Kif16b, Kif1b, Klb, Klhl3, Klk1b4, Klk1b5, Lap3, Larp1, Lars2, Lman1, Ltn1, Magt1, Map2, Map7d2, Mei4, Mettl9,
Mpv17l, Mrps12, Mtus1, Myo16, Naa10, Nbas, Nceh1, Ndrg1, Ndufb11, Myc, Nolc1, Nomo1, Nova2, Npffr1, Nucb2, Nudt22, Odc1, Orai2, Otud3, P2rx1, P4hb, Padi2, Pah, Pcbd1, Pcbp1,
Pcsk6, Pde4a, Pi4k2b, Plcl2, Plk2, Plpp5, Plxna2, Ppib, Prdx4, Preb, Prom2, Psat1, Ptger3, Ptp4a3, Lars1, Ptprn2, Pycr1, Qdpr, Qpctl, Rab3d, Rap1gap2, Rcan2, Reep5, Rev3l, Rexo2,
Rgs20, Rims4, Rnpepl1, Rps16-ps2, Rrbp1, Sack1f, Sardh, Sdf2l1, Tdh, Sec23b, Selenos, Sfxn2, Shisal1, Sik3, Slc10a5, Slc16a6, Slc25a16, Slc25a35, Slc30a2, Slc35b1, Slc35h1, Slc39a11, Slc3a2, Slc41a1, Slc6a4,
Slc7a1, Slc7a5, Slc7a8, Snd1, Sntb1, Sostdc1, Spcs3, Srp68, Srpra, Ssr3, Sstr2, Ssx2ip, St6galnac4, Stard13, Stxbp5, Stxbp6, Susd2, Svip, Tada2b, Tbccd1, Tceal9, Tent5c, Thnsl2, Thop1, Thrb,
Tle6, Tmed3, Tmem131l, Tmem214, Tmem248, Tmem97, Tpt1-ps3, Trabd, Tram1, Tspan13, Ttc13, Ttyh1, Tuba4a, Txndc11, Uba5, Ufm1, Uggt1, Uso1, Vldlr, Vmn1r-ps97, Vtn, Vwa8, Wars1, Zfp706, Zxda

Down-regulated or lower (250):
F5, Abca9, Runx1, Rin2, Smpd3, Lama3, Anxa2, Stx7, Myo7a, Klf6, Resf1, Lbp, Fxyd3, Gm9913, Golt1a, Arhgef40, Grk5, Col27a1, Mgp, Cnih4, Crocc2, Cebpb, Cldn18, Prap1, Phyhd1,
Bmp1, Fcgrt, Npc2, Prss3l, Wnt11, Ccng2, Cfp, Itpripl2, Itm2a, Gsta3, Sms-ps, Sema4b, Pla2g7, Ptprs, Rbp1, H6pd, S100a6, Epha2, Ncf2, Igfbp4, Usp13, Aldh1a3, Mgst3, Phldb2, Sparc,
Prss22, Plin2, Ugt1a6a, Plekhb2, Mrc1, Cxcl16, RP24-560O24.2, Adcy8, Anxa8, Mboat1, St6gal1, Epop, Sdc1, Ninl, Far1, F10, Lcn2, Ifngr1, Synpo, Epcam, Ehbp1l1, Bgn, Pgap1, Emb, Rtn4,
Csf2ra, Rdh10, Lgals4, Lgmn, Prr13, Gm17084, Itgav, Serpinb6a, Gcnt3, Ccdc80, Cdk14, Sirpa, Tmem150b, Vstm5, Tlr4, Emp1, Zeb2, Dst, Anxa3, Arg1, Loxl4, Gsdmd, Pgm2l1, Ly6a, C130074G19Rik,
Slc6a6, Epb41l2, Atp8a1, Mmp28, Ctla2a, Anxa1, B3gnt3, B4galt6, Trim29, Fbln2, Junb, Fmnl2, Cldn2, Rusc2, Cep170, Pltp, Alox5ap, Plpp2, C1qb, Eeig2, Pzp2, Mtmr11, Stab1, Sh3pxd2b, Gas7,
Tnfrsf21, C1qa, Adamts10, Tgif1, Tspo, Capg, Cxcl17, Ahnak2, Gsto1, Myof, Prdx1, Asz1, Rhob, Ptgs1, Rnasel, Fcrl2, Golm1, Tax1bp3, Ambp, Slc43a3, CT868723.1, S100a14, Krt7, Trf, Apoe,
Steap2, Lypd8l, Itsn1, Kctd12, Cldn4, Rab31, Phlda3, Mmrn1, Plscr1, Crot, Ccl6, Slc45a3, Gsta4, Thbs1, Plac8, Fosl2, Ache, Cblc, Gcnt2, Samd5, Frrs1, Gm14416, C1qc, Calm2, Sdcbp2,
Ppfibp1, Krt19, Slit3, Adamts15, Arrdc1, Anxa4, Cd44, Fgd3, Anxa10, Sphk1, Cwh43, Cfh, Kctd10, Gjb4, Adgre1, Fgd6, Col18a1, Znrf1, Sprr2a2, 5730596B20Rik, Tgfbi, Ctsh, Tm4sf4, Ctse, Sptlc2,
Gcnt7, Tspan8, Naip5, Tff1, Cd14, Fes, Ccr2, Idh1, Lama5, Stom, Kcnn4, S100a10, Krt20, Abcc3, Slc26a2, Il4ra, Col1a2, Phgr1, Ccn2, Adam12, Syt8, Gm42878, Ctss, Mal, Vmp1,
Axl, Sipa1l1, Scn7a, Fcgr3, Cdh17, Abcc5, Hfe, Uhmk1, Cp, P2rx7, Lamc2, Pid1, Sfrp1, Cftr, Rbms1, Maf, Serping1, Onecut2, Eps8, Me1, Coro2a, Cyba, Gkn3, Duox2, Gfpt2
